Gene list: CPC019 MCF7 24H-BRD-K54285697-10.0
Species: Homo sapiens
Database: Enrichr library LINCS L1000 Chem Pert
Set type: genes differentially expressed after treatment with a drug or compound
Resource: https://clue.io/

Up-regulated or higher (24):
ABCA6 ACTL7A ADA ADGRE5 ADH5 ARHGAP19 ATP6V0E1 CNOT6 CRIPT DPF2 EAF2 ELOVL6 FGA HUNK INVS ITGA2B LOX MVB12B NR0B1 NR0B2 PPP6R1 RNF34 SNCA USP14

Down-regulated or lower (35):
- ACSL5 (acyl-CoA synthetase long chain family member 5)
- ADAM17 (ADAM metallopeptidase domain 17)
- ADM (adrenomedullin)
- ANAPC5 (anaphase promoting complex subunit 5)
- ANO10 (anoctamin 10)
- ARHGEF40 (Rho guanine nucleotide exchange factor 40)
- BCLAF1 (BCL2 associated transcription factor 1)
- BSPRY (B-box and SPRY domain containing)
- CIRBP (cold inducible RNA binding protein)
- COPZ1 (coat protein complex I subunit zeta 1)
- CST8 (cystatin 8)
- CXCR3 (C-X-C motif chemokine receptor 3)
- DDX19A (DEAD-box helicase 19A)
- DHRS2 (dehydrogenase/reductase 2)
- DLGAP1 (DLG associated protein 1)
- DUSP4 (dual specificity phosphatase 4)
- ETS2 (ETS proto-oncogene 2, transcription factor)
- FAM215A (family with sequence similarity 215 member A)
- FBRS (fibrosin)
- FBXW10B (F-box and WD repeat domain containing 10B)
- FCAR (Fc alpha receptor)
- GATA4 (GATA binding protein 4)
- GBE1 (1,4-alpha-glucan branching enzyme 1)
- GDF10 (growth differentiation factor 10)
- GPATCH3 (G-patch domain containing 3)
- GYPA (glycophorin A (MNS blood group))
- IQGAP1 (IQ motif containing GTPase activating protein 1)
- KARS1 (lysyl-tRNA synthetase 1)
- LSR (lipolysis stimulated lipoprotein receptor)
- MNAT1 (MNAT1 component of CDK activating kinase)
- MOG (myelin oligodendrocyte glycoprotein)
- SMARCA4 (SWI/SNF related BAF chromatin remodeling complex subunit ATPase 4)
- TFDP1 (transcription factor Dp-1)
- TSPAN6 (tetraspanin 6)
- ZNF586 (zinc finger protein 586)
